# Tox Reinforces Longevity Exhausted GSE131643 1.2

Organism: Mus musculus
Source: Enrichr library RNAseq Automatic GEO Signatures Mouse
Set type: genes differentially expressed between conditions of a GEO RNA-seq study

Up-regulated or higher (249):
1500009L16Rik, 2610318N02Rik, 2700099C18Rik, Abcb7, Abi2, Acoxl, Aebp1, Ahcy, Ahcyl1, Ajuba, Amd2, Angptl2, Anp32e, Ap1ar, Arpc5l, Arxes2, BC029722, BC064078, Bcat1, Bcl2a1b, Bcl2a1d, Birc5, Bmal2, Cbx3, Cbx6,
Ccl1, Ccn4, Ccnb2, Ccr2, Ccsap, Cd160, Cd40lg, Cd70, Cdc20, Cdca3, Cdca8, Cdk2ap1, Cdkn3, Cenpa, Cep55, Cfap36, Chd9, Chst2, Cip2a, Ckap2, Cks1b, Clec2g, Cmtm7, Cnih2, Crtam,
Crybg2, Csf1, Csgalnact1, Cst6, Ctcf, Dad1, Dbf4, Dcaf15, Dcun1d5, Depdc1a, Desi2, Dnaja2, Dnajc15, Dusp2, Ebag9, Eea1, Efcab7, Egr2, Eif3c, Emp1, Endod1, Entpd5, Erdr1x, Erich1, Exosc9,
Ezh2, Fbxo11, Fn3krp, Foxm1, Fyttd1, Gabarapl1, Galnt12, Rgs16, Ginm1, Gm10182, Gm13237, Gm15854, GM28048, Gm28438, Gm3695, Gm6641, Gnl1, Gpr174, Gpsm2, Gtf2h2, H2-Q7, H2-T11-ps, H2az2, Hddc2, Hhat,
Hif1a, Hivep3, Hmgb1, Hmgb2, Hmgn2, Hmgn5, Hnrnpd, Hnrnpdl, Hnrnph1, Hnrnpll, Hnrnpr, Hsd17b10, Icos, Igfbp7, Il1rl1, Il1rl2, Il21, Il21r, Il2ra, Itpr2, Jazf1, Kif23, Klk8, Klra1, Klra4,
Klrc2, Knstrn, Kras, Larp7, Lpgat1, Lsm6, Mad2l1, Magoh, Mamdc2, Man1b1, Map2k3, Marchf6, Matk, Matr3, Med21, Med4, Mettl28, Mmd, Mrgpre, Mrps35, Mrps9, mt-Nd5, Mtf2, Myef2, Mzt1,
Naa10, Naa16, Ndufa10, Nefh, Neil3, Nek2, Nfat5, Nmd3, Nos1, Nrbp2, Nt5dc1, Ntrk3, Olfml2a, Ormdl1, Ostc, Otulin, P3h2, Pacsin1, Pdcd1lg2, Pde12, Pgrmc1, Phc1, Phgdh, Pigu, Pimreg,
Pitpnm2, Pls1, Ppa2, Ppic, Ppp3cb, Ptbp1, Ptger4, Ptpn2, Ptpn5, Ptpn7, Ptprk, Rad21, Rbm3, Rbm38, Rbpj, Rchy1, Reep4, Repin1, Rgs8, Rhbdl3, Rilpl2, Rnf128, Rnf19a, RP23-220F20.2, Rpl27rt,
Selenoh, Sema4c, Senp6, Shmt1, Slc25a17, Slc25a20, Slc25a42, Slc30a3, Slc30a4, Slco4a1, Slf1, Sms, Sms-ps, Spin2c, Srgn, Srpk2, St13, Stau2, Stx1a, Sucla2, Syncrip, Synj2, Tanc2, Tesc, Tesk1,
Timp2, Tmsb15b1, Tnf, Tnfaip8l1, Tnfrsf4, Tnfsf14, Tprg1, Trav14-3, Trav17, Trav3-3, Trib2, Troap, Ube2n-ps1, Usp54, Uxs1, Vax2, Wnt1, Wnt3, Xcl1, Zbed3, Zfp422, Zfp683, Zfp868, Zfp941

Down-regulated or lower (250):
1600014C10Rik, 2810047C21Rik1, Abcd1, Abr, AC149090.1, Acadsb, Aco1, Adrb2, Ahsa1, Ankle2, Ankzf1, Anxa4, Anxa5, Ap2a2, Ap5b1, Ap5z1, Arap1, Arel1, Arl10, As3mt, Atf6b, Atp13a2, Atp6v1e1, Atp8a1, Aup1,
B3gnt3, BC049715, Bst2, Camk1d, Capg, Casp9, Ccdc117, Cd1d1, Cd200r4, Cd244a, Cd274, Cdkn1b, Chst12, Clic5, Cndp2, Coro1b, Cpa6, Cpeb2, Creb3, Ctnnbip1, Ctsc, Cyb561a3, Cyfip1, Cyp2r1, Cyria,
Dbnl, Dennd1a, Dglucy, Dlgap4, Dnpep, Dpp7, Dtx3l, Dynlt1b, Ehbp1l1, Engase, Entpd1, Eps8l1, Etv6, Fanca, Fbxw17, Ferry3, Fez2, Fgl2, Fkbp10, Flcn, Flot1, Flt1, Frmd4a, Fsd2, Fstl1,
Galnt10, Gas7, Gbp10, Gbp2, Gbp4, Gbp6, Gbp7, Gbp8, Gm12250, Gm12424, Gmppa, Gpr137b, Gpr31b, Gsdmd, Gsn, Gvin3, H2-T22, H2-T24, Haus8, Hdhd2, Herc4, Herc6, Hexb, Hpcal1, Hsdl2,
Hspa8, Ifi47, Ifit1bl1, Igf2bp2, Igtp, Il10rb, Il17ra, Irak2, Irak3, Irak4, Irf1, Irf7, Irgm1, Irgm2, Itgam, Jup, Kif1b, Klf3, Klf6, Klra3, Klrb1b, Klrb1c, Ldlrap1, Lpin2, Lrpap1,
Man1a, Man2b1, Map2k1, Mbnl2, Mcub, Mfsd11, Mindy1, Morc3, Mroh1, Mrps15, Mtus2, Mvb12a, Mvd, Mvp, Mxd1, Myadm, Mylip, Myo10, Nadk, Naglu, Nccrp1, Ncf1, Ncf4, Nod1, Nod2,
Notch2, Nxnl1, Ociad2, Orai3, Parp10, Parp11, Pdia6, Pepd, Phf11b, Pim1, Plaat3, Plekhm3, Plgrkt, Polb, Ppp1r13b, Ppp1r36dn, Prdm16, Prpsap2, Prr5l, Psma8, Psmb10, Psmb9, Ptk2b, Rab43, Ralgds,
Rapgefl1, Rmnd1, Rnf34, RP24-77E13.4, Rpl39l, Rras, Rsrp1, Rsu1, Rubcn, Rufy1, Samhd1, Sbno2, Serpini1, Aig1, Sfi1, Slc15a3, Slc25a12, Slc25a45, Slc35h1, Slc38a12, Slc46a3, Lat2, Smpdl3b, Snx1, Snx10,
Snx18, Snx2, Snx20, Snx29, Socs3, Xdh, Sp140, Spop, Stag3, Stat1, Stat2, Stx11, Stxbp6, Susd1, Syk, Tap1, Tapbpl, Tbccd1, Tcf4, Tgtp2, Themis2, Tm6sf1, Tmem131, Tmem140, Tmem181b-ps,
Tmem221, Tmem37, Tnfsf13b, Tnnt1, Tpp1, Tppp3, Trgc2, Trpv4, Tspan13, Tulp4, Uba7, Unc5cl, Upf1, Usb1, Use1, Usp18, Usp21, Uvrag, Vav2, Wars1, Wls, Zbp1, Zfp276, Znfx1, Zup1

Study: GSE131643
